Gene set: Pak2 Senescence Organismal Aging GSE108081 1
Species: Mus musculus
Database: Enrichr library RNAseq Automatic GEO Signatures Mouse
Study: GSE108081
Set type: genes differentially expressed between conditions of a GEO RNA-seq study

Up-regulated or higher (250):
Gm28437, Slamf9, H1f3, mt-Nd4l, Slc7a5, H2bc18, Chchd10, Kif21b, Hey1, Zfp821, Rab27a, Gstz1, Cdkn1b, Pcdhb14, Star, FUT10, Gm7887, Arhgap28, Gas2, Smarca1, Gm45140, Fpgs, Enpp4, Nrbp2, Gm44503,
Pck2, Gpr137c, Pkig, Hoxa13, Ednrb, Scd1, Tmem119, Dcn, Fbln7, Erg, Lmcd1, Fdft1, C1qtnf6, Ogn, Tmem26, Slc14a1, Ech1, Kcnd3, Mt2, Samd1, Aldoc, Npas2, Bmf, Gatm, Csnk2a1-ps3,
Ctdsp2, Spata13, Bmp3, Fxyd6, Nrm, Phyhd1, mt-Co3, Arsi, Mrgprf, Kdm6a, Trim62, Pkmyt1, Macrod2, Vamp7, Col24a1, Gm26992, Fgl2, Erbb4, Sncaip, Eln, Pycr1, Gm9923, Tnni2, Crls1, Tmem254,
Prr16, Gstt1, Akna, Wdr76, Hs3st5, Trp53i13, Ighmbp2, H3c10, Creb3l4, Crocc, Il31ra, Xaf1, Slc6a9, Gm14117, Itgb8, Gm20689, Syne3, Pdgfrb, Col8a2, Sall1, Arhgef2, Erg28, BC022960, Ulbp1, Cyp2d22,
Gm4294, Omd, Stc2, Gm43587, Rtl3, Tm7sf2, Ccdc3, Mtss2, Chac1, St6galnac2, Ssbp4, Hoxd13, Cdkn2c, Zbtb25, Ccn3, Lrrc49, Asns, Aldh18a1, Enox1, Lxn, Chodl, Dcp1b, Trim34a, Lgalsl, Rnf157,
Pkia, Ripor3, Zfp455, Gpt2, Clec2d, Arhgap33, Cxcl1, H2bc13, Adamtsl3, Fmod, Emp2, Gm8325, Ednra, Glo1-ps, Tex9, Nkd1, Zfp521, Tent2-ps1, Tmem252, Zfp384, Rsl1, Sema5b, Herpud1, Svil, Gm14322,
Gm9843, Gm9392, Prrg1, Cmklr1, Adgre5, Tmem200b, Gper1, Gm28557, Idi1-ps1, Bcl11b, Hspb6, Zfp810, Flt1, Mmp11, Zfp11, Oit3, Adgrg2, Crip1, Gpr153, Gm14303, Kif27, Ank1, Tfap2b, GM42742, Samd11,
Tbxa2r, Socs2, Igfbp3, Msx1, Chrdl1, Lrrn3, Slc7a11, Nova1, Mmp9, Emilin2, Adamts18, Plce1, Ephb2, Gm12854, Rgcc, Palmd, Zfp931, Sardh, Fam167a, Slc50a1, Tmed2b, B4galt4, Tmem132d, Bola1, Matcap1,
Tmem106c, C1qtnf7, Lum, Shmt2, Rnpepl1, Ctsc, Itih5, Elf2, Pde2a, Gm3604, Adat3, Fads1, GM10722, Rab39b, Htra3, Trabd2b, Sh2d6, Rpl22l1, Zfp41, Trim66, Ldb2, Tmem45a, Cyb5r2, Grik5, Crat,
Zfp729a, Acot2, Gucy1a1, Ctdsp1, Arl15, Mdga1, Zmym3, Sqle, Cyp7b1, Lrif1, Ror2, Apol6, H2bc11, Cth, Tgfbi, Adarb1, Clec11a, Olfml1, Aldh1l2, Dcc, Gm6136, mt-Atp8, Lmo4, Gm7964, Enpp3

Down-regulated or lower (250):
1700056E22Rik, Acsl6, Adcy5, Adm, Aen, Ak1, Aldh1a7, Amot, Anks1b, Ap1g2, Arhgap22, Arhgef4, Arhgef5, Arrdc4, Atp10d, Atp1b1, Atp6v1g1, Baiap2, Banp, BC100451, Bex3, Bglap3, Bin1, Bmp8b, Bmpr1b,
Bpnt1, Btg3, Cadps, Cavin2, Ccng1, Cdc42bpg, Cdkn1a, Celf4, Celf5, Cep170b, Ces2g, Cfap184, Cfap36, Cgnl1, Chmp5, Chrm3, Chst11, Chst12, Chst15, Cimip2a, Cmss1, Cnn1, Cntf, Col7a1, Crcp,
D030025P21Rik, Dcxr, Ddx3y, Dennd2c, Dgkk, Dgkq, Dhh, Dnah10, Dock3, Dok5, Dusp14, Eda2r, Edn1, Efemp1, Eif2s3y, Ell2, Eomes, Epb41l3, Ercc5, Esco1, F5, Fam177a2, Fam3c, Fat1, Fau,
Fbl-ps2, Fcgbpl1, Fgf7, Flt4, Fosl1, Ftl1-ps1, Ftl1-ps2, Ftl2-ps, Galnt14, Gbp2b, Gemin4, Glrx5, Gm10146, Gm10643, Gm12070, Gm12543, Gm14121, Gm14681, GM15662, Gm17084, Gm21769, GM21967, Gm21985, Gm21992, Gm28036,
Gm3375, Gm38241, Gm5900, Gm5915, Gm6649, Gm7645, Gm8116, Gm9938, Gnat2, Gp1ba, Grhl3, Gtf2f1, Gzme, H3c2, Hmga1, Hoxa1, Hoxc5, Ier5l, Igsf11, Ikzf2, Il11, Il18rap, Impact, Inhba, Inka2,
Iqck, Jph2, Kctd8, Kdm5d, Kif21a, L3hypdh, Lamc2, Ldhb, Leo1, Lhx6, Lingo1, Llph, Lmbrd2, Lmx1a, Lrrc4c, Luc7l, Lysmd1, Fez1, Maoa, Map9, Mccc1, Mcpt8, Mdm2, Mdn1, Mettl6,
Micos13, Mis12, Mllt3, Mpzl3, Myh11, Naa12, Nabp1, Nme2, Nomo1, Npnt, Nudt9, Olr1, Or4f62, Pagr1a, Pak2, Pam16l, Pcdh1, Pcdhgb8, Pclo, Pdk4, Perp, Pierce1, Pik3cb, Pin4, Plcxd2,
Plin2, Pmaip1, Podnl1, Pqbp1, Prdx2, Prdx5, Procr, Prr15, Prrg4, Prxl2b, Psmc5, Pstpip1, Ptov1, Ptpn14, Pttg1, Rbm12b1, Rgmb, Rgs17, Rgs5, Rita1, Rnaseh1, Rpl3-ps1, Rpl34-ps1, Rusc2, Sack1g,
Samd12, Sat1, Scrn2, Serpinb9b, Setmar, Sh3gl3, Shroom2, Slc25a19, Slc5a3, Slco4a1, St14, St3gal5, Tbc1d2, Tcfl5, Tdg-ps, Tdrp, Polk, Tes, Tfpt, Them6, Thsd7a, Tinagl1, Tll1, Tma7-ps, Tmem200a,
Tmem41a, Tspyl2, Ttbk1, Ttc12, Tuba8, Tufm, Tyw2, Ubap1, Ubb-ps, Ube3d, Unc13c, Uty, Vma12, Vnn1, Vps26c, Wdr12, Wnt2b, Yy2, Zcchc2, Zfp143, Zfp322a, Zfp365, Zfp52, Zfp697, Zw10
